Tnbc Ovca Azacitidine Talazoparib GSE151317 2
Homo sapiens, Enrichr library RNAseq Automatic GEO Signatures Human

Study: GSE151317
Set type: genes differentially expressed between conditions of a GEO RNA-seq study

Up-regulated or higher (250):
STX3, IFI27, PRMT2IP, IL7R, ZNF114, RAB3D, MTRNR2L6, UBALD1, PLEKHM1, RASGRP3, SYNPO, SQSTM1, SLC1A3, SH3BP1, ATAD3B, IL1B, ZSWIM8, MPP4, ATF3, TRAF4, SP140, MDK, ZNF394, TRIB1, GMIP,
TNFSF15, ZNF221, ARRB2, UBR4, IL4I1, DNAJB2, FRMD8, GBP4, IFIT3, HSD11B1, CXCL1, VGLL3, MX1, CDKN1A, TRMT1, MT-ND6, TMEM132A, CYP1A1, RELA, TAP1, CSPG4, STAT2, BCAN, ITGB3, CEACAM1,
EPPK1, LAMC2, IFI44, DDX60, CD55, ALS2CL, SMCR8, TNFAIP3, LUZP1, STING1, SUN3, TNIP3, STX11, DNAH6, EDN1, AMPD3, COL7A1, NABP1, DDX6, HDAC9, PALM2AKAP2, CREBRF, IL24, TNFRSF10A, TUBA4A,
CDR2L, MCOLN1, DOCK10, UNC13A, KDM6B, WASHC2A, ISG20, POU2F2, ESAM, NCF2, PCDH1, SPHK1, ZC3H12A, UTP25, CCDC85A, SKIL, OAS2, SLFN5, SAA1, PLA2G4C, OPTN, PARP14, BTG1, CALCOCO1, TRIM29,
PDE4DIP, ANXA8, GJB3, PLK2, SSTR2, RIGI, OASL, DHX58, ZC3HAV1, G0S2, ZFHX2, IKBKE, ABL2, ZNF699, MAL2, VEGFC, DMKN, SCARF1, FSTL3, IRF7, MFAP2, CXCL8, IL1A, NFKBIE, HSPB8,
SDC4, SEMA3A, RNF44, HDAC5, NFKBIZ, BCL6, GPRC5B, HES1, IFIT1, CPEB4, SERPINB2, MTRNR2L8, DMD, MTRNR2L1, HIVEP2, SACK1H, TRAF1, CCN1, CLIC3, NAV3, ARHGAP24, IER3, GREB1L, DSP, ANXA8L1,
JUNB, PSTPIP2, IL32, TEP1, NLRP10, CLEC2B, HMOX1, IFIH1, SYNPO2L, ICAM1, FILIP1L, CDH2, BIRC3, HERC6, RYR2, SERPINB8, LAMB3, ZNFX1, KLF4, GBP5, SELENOM, PNP, TBC1D4, RSAD2, CARD6,
MAP3K14, SAMD9, PDLIM4, FZD4, ADAMTS9, CH507-42P11.8, IFI30, CEMIP, GABARAPL1, RELB, CKB, SERPINE1, NATD1, PSG4, DGKD, LSAMP, CH17-472G23.4, CPA4, ANKRD1, ICAM2, KDM7A, AMIGO2, CDC42EP2, PNPLA2, NFKBIA,
CPT1C, CEBPB, NEU1, CASP4, ETS2, PLAUR, KLHL21, ROBO4, ERCC6, SLC1A5, ERN1, SPINT1, IL6, ABTB2, TRANK1, TCIRG1, EEIG1, RNF167, NUAK2, NOCT, TMEM51, SLC37A2, INHBA, RIMBP3C, NPPB,
ZBTB32, AHNAK2, H4C9, ZNF45, NFKB2, MTRNR2L12, CLIC2, RSRP1, C3, CTSS, ADAMTS1, PMAIP1, ITGA5, FERMT3, ZNF697, SAA2, IFIT2, USP11, LIPH, PLAT, ARHGAP31, SOD2, POLR2A, KRT7, OLR1

Down-regulated or lower (250):
NLGN1, CDK19, IDH1, TYMS, CAMK2D, DIAPH2, TSPAN9, DOCK1, NSD1, ADAM9, AGRN, ANOS1, PRNP, PHKB, SLC25A23, SLCO4C1, COL12A1, ANK2, NEK6, SBF2, RDH11, SPRY1, SUCLG2, UXS1, NOMO1,
FDPS, ANLN, RASA1, CERK, MEGF9, MBNL3, IGFBP7, FASN, CCNA1, SMYD3, TMTC4, TMX3, ANXA3, SESTD1, DSG2, C1orf21, INSIG1, PER3, POLA1, LRP8, NQO1, STAG1, APBB2, DDX3X, FARP1,
ABCC4, SREBF1, MBP, SEMA5A, PSAT1, PCSK9, DPYD, PEG10, CTNNAL1, GOLM2, NEURL1B, ATP2B4, C6orf120, SHC3, SLC9A7, ALCAM, LSS, AP2B1, SNTB1, CDC42BPA, DAG1, HDAC4, VAMP4, ITGB1, GALNT13,
PAM, GET1, EMP1, CAP2, ESYT2, CDK15, CUX1, SLC16A7, CLIC5, TXNDC5, AGPAT3, CYP51A1, PTPRG, H3P6, ARHGAP18, PRKCA, AHCYL1, LNPK, ELOVL6, SMC2, MRPL42, DDIT4, GPSM2, TRIB2, TMEM245,
TMX4, MCM6, H3C3, CDC50A, TWSG1, RBMX, EXPH5, STX2, ERLIN1, BCAT1, ATP11A, DDOST, GBE1, MTR, AGAP1, NRP2, STC1, PPA2, SCMH1, STEAP3, HMGCS1, TRDMT1, PLEKHA2, CEP97, SLC37A4,
MAPKAP1, CILK1, NCAPG2, PRICKLE1, USP13, SCD, LPP, SAE1, SH3BGRL, STK39, LPIN1, CAV1, GTF2IP1, TOP2B, AURKA, IARS2, CPOX, CDON, NFIA, NCAM2, RNF130, TNC, CASK, ENDOD1, ZNF618,
GALNT2, SDK1, RALGPS2, MTHFD1L, TBC1D5, DIAPH3, ENPP1, DLGAP5, TBCD, KLHL4, SLC35B4, UGGT1, FBXO9, CCDC85C, DEPDC1B, PPP2R5C, ACACA, ARPIN, LPGAT1, MICAL2, DENND1B, FBXL17, RSU1, TMPO, KCTD12,
HMGN2, CALM1, TTC7B, GMDS, MSMO1, FN1, PRPS2, BACE1, RPN2, SKP2, NUCB2, ARSB, ALDH3A2, VANGL1, CRIM1, FAABTP, NT5E, DHCR24, TMEM170B, NHS, ATP9A, AP3B1, CPD, PTPRF, ABCB10,
GPD1L, MATN2, ZCCHC24, GALNT10, PGK1, DHCR7, FDFT1, FUT8, GPC6, HTRA1, RBM3, CDKN2C, TFPI, PRKDC, KIF15, EDIL3, SLC23A2, CREB3L2, TTC13, BACE2, MVK, H2AZ2, ATP11C, BMPR2, STARD4,
PCYOX1, GANAB, TGOLN2, BIRC5, SORT1, POGLUT3, DOP1B, OLFML2A, CAPN2, COPG2, HLTF, TBL1X, ASPH, IDI1, SESN3, DLG1, EEIG2, NCAPD3, HADH, NUDT3, ITGA6, CDH4, CDK14, FADS2, ATP6AP2
